Organism: Homo sapiens
Source: Enrichr library LINCS L1000 Chem Pert
Set type: genes differentially expressed after treatment with a drug or compound
Resource: https://clue.io/

Up-regulated or higher (62):
- AASS (aminoadipate-semialdehyde synthase)
- ADAR (adenosine deaminase RNA specific)
- ADARB1 (adenosine deaminase RNA specific B1)
- ADCK2 (aarF domain containing kinase 2)
- ADH5 (alcohol dehydrogenase 5 (class III), chi polypeptide)
- AGRN (agrin)
- AKIRIN2-AS1
- AKR1A1 (aldo-keto reductase family 1 member A1)
- ALPG (alkaline phosphatase, germ cell)
- ASAP3 (ArfGAP with SH3 domain, ankyrin repeat and PH domain 3)
- ATAD2 (ATPase family AAA domain containing 2)
- ATP6V0A1 (ATPase H+ transporting V0 subunit a1)
- ATP6V0E1 (ATPase H+ transporting V0 subunit e1)
- ATXN2L (ataxin 2 like)
- B9D2 (B9 domain containing 2)
- BMP3 (bone morphogenetic protein 3)
- BRD3OS (BRD3 opposite strand)
- BTNL2 (butyrophilin like 2)
- CAPRIN1 (cell cycle associated protein 1)
- CCDC144A (coiled-coil domain containing 144A)
- CCL17 (C-C motif chemokine ligand 17)
- CCNA2 (cyclin A2)
- CD40 (CD40 molecule)
- CDC20 (cell division cycle 20)
- CDH17 (cadherin 17)
- CEP72 (centrosomal protein 72)
- CEP85 (centrosomal protein 85)
- CLN3 (CLN3 lysosomal/endosomal transmembrane protein, battenin)
- CLN8 (CLN8 transmembrane ER and ERGIC protein)
- CNDP2 (carnosine dipeptidase 2)
- DBP (D-box binding PAR bZIP transcription factor)
- DDX31 (DEAD-box helicase 31)
- DKK3 (dickkopf Wnt signaling pathway inhibitor 3)
- DLEC1 (DLEC1 cilia and flagella associated protein)
- DPM2 (dolichyl-phosphate mannosyltransferase subunit 2, regulatory)
- ECH1 (enoyl-CoA hydratase 1)
- GFAP (glial fibrillary acidic protein)
- ID4 (inhibitor of DNA binding 4)
- IFT81 (intraflagellar transport 81)
- IL16 (interleukin 16)
- IL22RA1 (interleukin 22 receptor subunit alpha 1)
- IL27RA (interleukin 27 receptor subunit alpha)
- IMPG1 (interphotoreceptor matrix proteoglycan 1)
- LSM14A (LSM14A mRNA processing body assembly factor)
- MARS1 (methionyl-tRNA synthetase 1)
- NAV2 (neuron navigator 2)
- NPR2 (natriuretic peptide receptor 2)
- NR0B1 (nuclear receptor subfamily 0 group B member 1)
- NR0B2 (nuclear receptor subfamily 0 group B member 2)
- NR4A3 (nuclear receptor subfamily 4 group A member 3)
- NRF1 (nuclear respiratory factor 1)
- NRTN (neurturin)
- OLFML2B (olfactomedin like 2B)
- PECR (peroxisomal trans-2-enoyl-CoA reductase)
- PKP3 (plakophilin 3)
- PLS1 (plastin 1)
- PRPF18 (pre-mRNA processing factor 18)
- PRR14 (proline rich 14)
- PTK2B (protein tyrosine kinase 2 beta)
- ULK2 (unc-51 like autophagy activating kinase 2)
- YME1L1 (YME1 like 1 ATPase)
- ZNF821 (zinc finger protein 821)

Down-regulated or lower (21):
AANAT AGL ARAP2 CCHCR1 CHD3 CHRNA4 CNOT4 COASY COL6A1 DAXX DDX19A DSP EED ELK4 FKBP4 GUCY1A2 H3C11 RFX5 RPS6 TGFBR2 UBE2L6

Gene list: CPC019 MCF7 24H-BRD-K46373671-10.0
